Organism: Homo sapiens
Source: Enrichr library Proteomics Drug Atlas 2023
Set type: proteins whose abundance changes after treatment with a compound
Resource: https://www.nature.com/articles/s41587-022-01539-0

Up-regulated or higher (144):
- ABCC5 (ATP binding cassette subfamily C member 5)
- ADGRF1 (adhesion G protein-coupled receptor F1)
- ALDH1A2 (aldehyde dehydrogenase 1 family member A2)
- ALDH1A3 (aldehyde dehydrogenase 1 family member A3)
- ALG3 (ALG3 alpha-1,3- mannosyltransferase)
- ALKBH5 (alkB homolog 5, RNA demethylase)
- ANAPC16 (anaphase promoting complex subunit 16)
- ANKRD13B (ankyrin repeat domain 13B)
- ANTKMT (adenine nucleotide translocase lysine methyltransferase)
- APBB1 (amyloid beta precursor protein binding family B member 1)
- ARL6IP6 (ARF like GTPase 6 interacting protein 6)
- ATF1 (activating transcription factor 1)
- ATG4D (autophagy related 4D cysteine peptidase)
- BBS10 (Bardet-Biedl syndrome 10)
- BDP1 (BDP1 general transcription factor IIIB subunit)
- C7 (complement C7)
- CCDC110 (coiled-coil domain containing 110)
- CCDC57 (coiled-coil domain containing 57)
- CCDC88A (coiled-coil and HOOK domain protein 88A)
- CDC37 (cell division cycle 37, HSP90 cochaperone)
- CDK6 (cyclin dependent kinase 6)
- CEMIP (cell migration inducing hyaluronidase 1)
- CHAC1 (ChaC glutathione specific gamma-glutamylcyclotransferase 1)
- CKS2 (CDC28 protein kinase regulatory subunit 2)
- CNTLN (centlein)
- COMMD8 (COMM domain containing 8)
- COQ2 (coenzyme Q2, polyprenyltransferase)
- CREBZF (CREB/ATF bZIP transcription factor)
- CYP1A1 (cytochrome P450 family 1 subfamily A member 1)
- DEPDC7 (DEP domain containing 7)
- DNAH12 (dynein axonemal heavy chain 12)
- DNAH6 (dynein axonemal heavy chain 6)
- DPF1 (double PHD fingers 1)
- DUSP14 (dual specificity phosphatase 14)
- DXO (decapping exoribonuclease)
- EIF2AK1 (eukaryotic translation initiation factor 2 alpha kinase 1)
- EIF4EBP1 (eukaryotic translation initiation factor 4E binding protein 1)
- EIF5A2 (eukaryotic translation initiation factor 5A2)
- ENDOV (endonuclease V)
- EPHB3 (EPH receptor B3)
- EPOP (elongin BC and polycomb repressive complex 2 associated protein)
- ERCC6L2 (ERCC excision repair 6 like 2)
- EREG (epiregulin)
- ERH (ERH mRNA splicing and mitosis factor)
- FAM133A (family with sequence similarity 133 member A)
- FAM161A (FAM161 centrosomal protein A)
- FAM171A1 (family with sequence similarity 171 member A1)
- FAM86B2 (family with sequence similarity 86 member B2)
- FBF1 (Fas binding factor 1)
- FBXO33 (F-box protein 33)
- FCHO1 (FCH and mu domain containing endocytic adaptor 1)
- FICD (FIC domain protein adenylyltransferase)
- FKRP (fukutin related protein)
- GABPB1 (GA binding protein transcription factor subunit beta 1)
- GALNT4 (polypeptide N-acetylgalactosaminyltransferase 4)
- GALNT5 (polypeptide N-acetylgalactosaminyltransferase 5)
- GCH1 (GTP cyclohydrolase 1)
- GDA (guanine deaminase)
- GLCCI1 (glucocorticoid induced 1)
- GMCL2 (germ cell-less 2, spermatogenesis associated)
- HAL (histidine ammonia-lyase)
- HDAC5 (histone deacetylase 5)
- HEMK2 (HemK methyltransferase 2, ETF1 glutamine and histone H4 lysine)
- IFT43 (intraflagellar transport 43)
- INAVA (innate immunity activator)
- ITGB8 (integrin subunit beta 8)
- KBTBD4 (kelch repeat and BTB domain containing 4)
- KIZ (kizuna centrosomal protein)
- LAMA1 (laminin subunit alpha 1)
- LMX1B (LIM homeobox transcription factor 1 beta)
- LRP1 (LDL receptor related protein 1)
- LRP4 (LDL receptor related protein 4)
- LYSMD2 (LysM domain containing 2)
- MCOLN2 (mucolipin TRP cation channel 2)
- MCOLN3 (mucolipin TRP cation channel 3)
- METTL22 (methyltransferase 22, Kin17 lysine)
- MIER2 (MIER family member 2)
- MMGT1 (membrane magnesium transporter 1)
- MNX1 (motor neuron and pancreas homeobox 1)
- MRC2 (mannose receptor C-type 2)
- MTUS1 (microtubule associated scaffold protein 1)
- MXRA7 (matrix remodeling associated 7)
- NDUFAB1 (NADH:ubiquinone oxidoreductase subunit AB1)
- NECTIN1 (nectin cell adhesion molecule 1)
- NEIL3 (nei like DNA glycosylase 3)
- NIPA2 (NIPA magnesium transporter 2)
- PDE4B (phosphodiesterase 4B)
- PDE9A (phosphodiesterase 9A)
- PHLPP2 (PH domain and leucine rich repeat protein phosphatase 2)
- PLA2G15 (phospholipase A2 group XV)
- PPHLN1 (periphilin 1)
- PPP1R15A (protein phosphatase 1 regulatory subunit 15A)
- PRAG1 (PEAK1 related, kinase-activating pseudokinase 1)
- PRELID1 (PRELI domain containing 1)
- PRRX2 (paired related homeobox 2)
- PTPN21 (protein tyrosine phosphatase non-receptor type 21)
- PTRHD1 (peptidyl-tRNA hydrolase domain containing 1)
- RAP1B (RAP1B, member of RAS oncogene family)
- RBMS2 (RNA binding motif single stranded interacting protein 2)
- RNF220 (ring finger protein 220)
- RPUSD1 (RNA pseudouridine synthase domain containing 1)
- RWDD2A (RWD domain containing 2A)
- RYK (receptor like tyrosine kinase)
- SASH1 (SAM and SH3 domain containing 1)
- SERAC1 (serine active site containing 1)
- SIAH2 (siah E3 ubiquitin protein ligase 2)
- SIDT2 (SID1 transmembrane family member 2)
- SLC25A30 (solute carrier family 25 member 30)
- SLC25A39 (solute carrier family 25 member 39)
- SLC41A2 (solute carrier family 41 member 2)
- SLC44A2 (solute carrier family 44 member 2 (CTL2 blood group))
- SMAD3 (SMAD family member 3)
- SNAPIN (SNAP associated protein)
- SPATA2L (spermatogenesis associated 2 like)
- SPRED1 (sprouty related EVH1 domain containing 1)
- SSNA1 (SS nuclear autoantigen 1)
- STC2 (stanniocalcin 2)
- TBC1D22B (TBC1 domain family member 22B)
- TBC1D32 (TBC1 domain family member 32)
- TCF7 (transcription factor 7)
- TCHP (trichoplein keratin filament binding)
- TGFBR3 (transforming growth factor beta receptor 3)
- THBS2 (thrombospondin 2)
- TLE2 (TLE family member 2, transcriptional corepressor)
- TLE5 (TLE family member 5, transcriptional modulator)
- TOMM5 (translocase of outer mitochondrial membrane 5)
- TOR1AIP2 (torsin 1A interacting protein 2)
- TOR4A (torsin family 4 member A)
- TSC22D1 (TSC22 domain family member 1)
- TTC9 (tetratricopeptide repeat domain 9)
- TULP4 (TUB like protein 4)
- UPF3A (UPF3A regulator of nonsense mediated mRNA decay)
- VDR (vitamin D receptor)
- WNT16 (Wnt family member 16)
- ZDHHC21 (zDHHC palmitoyltransferase 21)
- ZDHHC8 (zDHHC palmitoyltransferase 8)
- ZG16B (zymogen granule protein 16B)
- ZNF146 (zinc finger protein 146)
- ZNF250 (zinc finger protein 250)
- ZNF335 (zinc finger protein 335)
- ZNF483 (zinc finger protein 483)
- ZNF711 (ZFX family zinc finger ZNF711)
- ZNF76 (zinc finger protein 76)
- ZRANB1 (zinc finger RANBP2-type containing 1)

Down-regulated or lower (145):
ABHD17A, ACOT11, ACY1, AHR, ALDOC, ALPK1, ANAPC11, ANKRD10, APOBEC3F, ASAP3, ATF7, ATP9A, AXIN1, B2M, B4GALT2, BBS1, BCL9L, BHLHA15, BLMH, BRD10, CADPS, CALHM2, CAPZB, CCDC9, CD2BP2,
CD47, CD58, CD82, CES2, CHCHD4, CHN1, CHST7, CLDN3, CNTNAP3, COL11A1, COPRS, CORO2A, CPE, CPEB3, CRMP1, CTIF, CYB5B, DNM1L, DPP4, DSTYK, ENC1, ENTR1, FAM89A, FBXL4, FBXL6,
FBXL8, FOXO1, FSD1L, FUT8, GDPGP1, GID4, GIGYF1, GLRX, GREB1, HPCAL4, IGFBP6, IL13RA1, IL6ST, ING3, IQCE, IRGQ, ITFG1, ITGA7, JAG1, JMJD4, JPT1, KIAA0513, KLHDC8B, KLHL2, KLHL23,
KMT2B, LMOD1, LRFN3, LYRM1, MAP3K1, MDH2, MED10, MEX3C, MGLL, MLXIPL, MSANTD4, MVP, MYH6, MYO18B, NAPEPLD, NEB, NRBP2, PCDHGA10, PDK1, PGGHG, PLD3, PLEKHA7, PPP1R14C, PPP1R2, PPP1R2B,
RHOD, RNF126, RNF17, RNPEPL1, ROGDI, SARDH, SCD, SCNN1A, SEMA3B, SEMA3C, SERPINB1, SERPINE1, SET, SFN, SGK3, SLC19A2, SLC7A6OS, SOX4, SPHK2, SS18L1, SUSD2, SYTL1, TACSTD2, TAF4B, TANK,
THSD4, TNFAIP3, TNFRSF10B, TNFSF9, TPK1, TRAK2, TRIM7, TSPAN31, TYMP, ULBP1, USP18, UXT, VSIG10, WHR1, ZNF226, ZNF320, ZNF385B, ZNF430, ZNF776, ZYX

Gene list: (S)-Selisistat
